TCP10L
Homo sapiens, Harmonizome dataset CM4AI KOLF21J CRISPRi Gene Perturbation Atlas

t-complex 10-like.  (NCBI Entrez Gene Database, 140290)

Set type: gene perturbation
Association: gene-gene perturbation associations by differential expression of gene A following perturbation of gene B
Measurement: gene expression by RNA-seq

Increased expression (250):
WNT9B NUGGC SCRT2 MGAT4D PRSS53 OR2A12 AKR1C2 TLR4 GPR151 TMPRSS7 CHTF8 CCR7 MILR1 CRB1 UGT2B4 MUC6 CHRDL2 DCDC2B SLC26A1 HBZ PRLR KCNA7 PRM1 IHO1 LOXHD1
CLEC1A REN TRAF3IP3 XPNPEP2 MUCL3 RFPL3 RGS9BP RASL10A IL12RB1 PRELP CPNE5 TXNDC2 ROBO4 BSND RAET1G ALOX15 PI16 ARHGDIB NXPH3 XCL1 GRIA2 ARSF OC90 OTUD6A LOC107986837
DEFB124 GLRA3 DLX4 GFAP HSD3B2 PLCH2 PAX9 FGL2 PRSS41 BTLA B3GALT2 DDN ADTRP SLC25A41 ELSPBP1 TRIM42 KRABD1 MAJIN GARIN6 GSTT4 RTL9 ODAD1 ANGPTL8 VSIR ACP3
DDC GPX6 CPHXL ACP4 MYMK SPMIP9 CIMIP4 PRR20G FAM240C LRRC8C-DT TMDD1 C8orf90 CFAP97D2 SMIM43 H3C3 SPI1 NEURL3 TLR6 C1orf162 CBLN3 MAX DAO CCR6 MAGEB1 CLDN9
CCIN OASL SH3TC1 C7orf57 PGA5 WNT16 FCMR GPR37L1 SELL ZNF705D HTR3E NDP LGSN GPR132 ABHD15 NKX2-6 XCR1 CROCC2 PTGDS SLFN12L SNN KRT17 APOD A3GALT2 KCNK3
AKR1B15 POU3F2 GCM2 TGM4 PODXL2 SPNS3 IFNK PTPN9 PTCRA PIK3R6 PRAP1 CHAD RSAD2 EDN1 CST1 P2RY13 KIAA1210 RBM24 AMN LHX5 LY6G6D ZNF831 MB GJC2 BAHCC1
RSPH10B CERKL CXCR6 CTAGE9 CYP1A1 UGT2B17 WFDC6 NPFFR1 KCNF1 NPBWR1 CFI IRX1 DKK2 JCHAIN MYO1G MRC1 ZC3H11D PRR22 SLC22A9 SLC22A7 NPC1L1 DBH PSD2 FGF7 ASCL5
MROH2A AOC1 ZAP70 COL15A1 WNT8B PTK6 BANF2 VSX1 CLNK PRDM16 TREML2 STOML3 BMP5 TECTB NFATC2IP INPP5D CBX4 TGFBR3L FAM3A ZDHHC14 GPN1 TOX4 PVALEF MVP SH3BGRL
BRCA1 PCDH18 GPR83 LONRF2 TSEN2 PYGO1 TRNP1 MEAF6 PLGLB1 GPT2 RBM38 NUP98 TM4SF20 MPIG6B TAF4 FGF13 RABEP2 F7 SLC39A11 TTYH3 GPATCH3 FAM174A SGCE TSHR YTHDC2
LAMA2 TNFRSF18 DBNDD2 DNAH6 PFKFB2 ARG1 NTRK1 PAPPA CABCOCO1 SLC16A11 RHBDL2 CYP2S1 FAM168B ONECUT1 MAPRE2 TBC1D4 ATE1 CCT3 PSMD10 PABIR3 PCNA MYCN ASPHD2 COL12A1 CCL26

Decreased expression (129):
EPN3, LRATD1, TMEM225B, SLC16A6, SERPINE1, ATP11B, FGD2, SLC6A3, ENPP6, MSC, SLC26A9, CPLX4, PITX2, LCA5L, LPA, HTR4, BCAS1, HRH1, SPDYE6, ISM2, AJM1, NSG2, ABCC11, C3orf38, PIRT,
GC, ARMCX5-GPRASP2, LTF, MMD2, PABPC1L2A, C9, AKR1D1, KIF1C-AS1, SLC35D3, CAPN11, TRPM2, STAB1, PLA2G2C, KLHL1, SMKR1, RAD51AP2, AKNAD1, TCF21, IP6K3, DRC1, EID2B, NT5DC4, STARD5, HHIPL2, SIDT1,
AARS2, SLCO4C1, RBKS, DPF2, ANKRD18B, CCNA2, USP49, TLCD3A, EPDR1, PAQR9, NATD1, HSPA12B, CDKL2, CCDC38, GRK7, CYP2C8, NUDCD3, TMEM250, LYSET, ATP13A4, EYA4, ACACB, FBN1, RTP1, APC2,
PBX1, IFIT5, AIMP1, ZNF8, MRPS10, SIN3A, ATP1A1, VSTM2B, MAP1LC3C, LMOD3, SRRM5, SGCZ, SCAMP4, GPR87, RNASET2, SHFL, EQTN, CC2D2B, ABCC1, PRKAA1, ATP1B1, HEATR5A, RWDD1, DCDC2C, CSGALNACT2,
ZNF763, MIER1, RBM10, NUDT11, ZNF615, ACSM3, RPL3, ZNF180, SLC39A6, ACTRT3, HELLS, ZNF35, SVBP, CDC42SE1, PLEKHM1, QSOX2, DAGLA, RPL30, CDC34, EMX1, GREB1L, CCDC74A, MMP15, GSTM4, HMGB1,
ATP5PD, CTSA, ITLN2, TICAM2
